Set: 2,3,7,8-tetrachlorodibenzo-p-dioxin (TCDD) Primary B cell 30 nM 4 hr GSE80953
Species: Homo sapiens
Database: Enrichr library RNA-Seq Disease Gene and Drug Signatures from GEO
Study: GSE80953
Set type: genes differentially expressed between conditions of a GEO RNA-seq study
Resource: http://www.ncbi.nlm.nih.gov/geo/

Up-regulated or higher (496):
IL2RA, ILF3, NUCKS1, TRIP12, SDF4, MT-ND5, RPL27A, TXLNG, CAND1, SUPT16H, HLA-DRA, FNBP1, PSMA1, SPPL2A, RP11-572P18, NPM1, SETX, TCAF2, ARHGDIA, MTATP6P1, CGGBP1, HMGA1, CD44, MATR3, RUNX1,
SESN3, LMNA, ODC1, SELENOH, DNM2, PRDX1, BTG1, SMAP2, HMGB1, CMTM6, RAP2C, PSMD2, U2AF2, CXCR4, PPP6R3, SRSF6, BCL2L11, CLTA, TNFAIP8, NINJ1, UBC, GLS, CH507-9B2, RAB10, GRN,
FTL, SRSF2, SLC7A5, JUNB, VAPA, MAP3K2, WWC3, RHOG, HIP1R, BTG2, EZR, UBE2A, HNRNPH1, HNRNPR, SKIL, RAD21, MANBA, FYTTD1, CHLSN, CSDE1, MT-ND6, DUSP2, WTAP, EIF4EBP2, GPR183,
IL6ST, PRKAR1A, EPRS1, NIPA2, CDC50A, SLC3A2, YWHAZ, RAPGEF1, RPS4X, STK4, PCBP1, RUNX3, ROCK1, CD69, TMEM248, RPLP1, CNBP, MYC, SLC25A3, CYLD, TIPARP, ACTR2, MYH9, STAT3, CSRNP1,
RHOA, DDX21, KHNYN, SC22CB-1E7, SRP72, RHOH, CTR9, PUF60, CDK11B, RASSF5, G3BP2, IDS, ICOSLG, IPO5, ARL4C, RFTN1, MYL12B, SMCHD1, EIF1, CALM1, PTBP1, RABAC1, CLIC4, VPS37B, ARF6,
XRCC5, H3-3A, TAF15, EIF4G2, PARP1, BTF3, B2M, HLA-DRB1, IRF2BP2, DR1, LYN, FLNA, CFL1, PAPOLA, TCP11L2, FOSB, NFKBIA, AP000769, MT-ND2, ATF4, CAPRIN1, RPL7A, LDHA, SEC62, STK17A,
AP000936, NUP133, ARCN1, GALNT1, SLC25A32, CFLAR, HNRNPM, DDX5, HNRNPU, GNA13, SQSTM1, DDIT4, RGPD6, VIM, SOS2, PABPC1, HLA-E, LAPTM5, CD83, IGHM, TCL1A, PGAM1, HLA-A, G3BP1, DAPP1,
HLA-DQA2, RBM38, YBX3, ITCH, DDX24, EEF1G, AZIN1, SPOCK2, TOMM20, CYTH1, TRAF4, MARCKSL1, RPS3A, EHBP1L1, APH1A, CEP120, HSPA8, SERBP1, JUN, HLA-C, SEMA7A, HNRNPA0, R3HDM4, TMBIM6, HLA-DRB3,
ZFP36L1, HCG4P5, BZW1, RPL11, PTGES3, RARA, RBM17, EID1, KPNA4, PTP4A1, RAB30, CCT6A, IGHD, PLEKHO1, YWHAQ, HNRNPH2, HSPA13, EIF4A1, RPS15, NR4A3, RP11-761N21, FAM111B, ARPC5, GNG2, PPP2CA,
PNRC1, LCP1, CHMP4B, HCLS1, RPL5, RPL22, GPX4, SRSF8, ANXA6, EIF3D, YARS1, ZBTB10, SSRP1, REL, CDC37, XRCC6, EFCAB14, EIF3A, LPXN, LPIN1, HSP90B1, GARS1, PRNP, EHD1, IGKV1D-39,
KPNA1, HAPSTR1, IER5, ENO1, MEPCE, RPS24, TUBA1B, TGFBR1, RALY, FAM107B, IL21R, NPIPB3, HSPD1, RRM2B, SMC5, HSPA9, CKAP4, NME2, UBXN1, SLC43A2, CDKN1B, ARL6IP1, BMF, SYPL1, TUBB4B,
LRRFIP1, DDX54, CANX, NAP1L1, PPIAP22, PALM2AKAP2, CD55, ACTB, EIF5, DDX6, SYNGR2, MORF4L1, PPP4R3A, PDCD6, P2RY8, NPAT, USP7, SFPQ, RPL13, COPA, HERPUD1, MAP3K8, MALT1, TRIR, HNRNPUL2,
SNHG32, HSP90AA1, TMEM123, ATP5F1B, CD82, RIN3, GNAI2, ZBTB18, GANAB, HLA-B, KDM4B, BAG6, SARAF, NUCLEOLIN, CLK1, EPB41, HLA-DQA1, CHPT1, FTH1, CXCL8, SAT1, KDM6B, ITPKB, PIK3CA, HSP90AB1,
TNIP1, MT-ND4L, MTMR6, FKBP4, CXCR5, TRIM28, RPS15A, PDIA3, CDKN1A, IMPDH2, FUS, UBE2D3, FAU, HSPA5, RBMX, TRA2B, CCSER2, BCL2, ZNF331, HNRNPA2B1, NR3C1, ATP1A1, EIF3C, JAK1, TXNDC5,
MKNK2, TOP2B, NDRG1, SLC25A6, RPLP2, ELF1, EIF4E, PRPF40A, NACA, MOB1A, VAV2, GNAS, CHCHD2, MTRNR2L1, PAK2, BRD2, NOP53, HNRNPD, SCAF11, H3P6, TNFRSF18, NR4A2, MT-ATP6, DUSP4, SKP1,
HLA-DPB1, ZNF267, GAK, ARPP19, HNRNPA1, SMU1, HNRNPDL, HLA-DRB5, HDAC2, CAST, RGS2, RAB14, EIF3J, MT-CO1, TMPO, ATP2A3, CALR, NFKB2, ZFP36, SYNCRIP, HLA-F, AP2M1, WDR1, NFKB1, VCP,
PFKFB3, FAM3C, PSMA7, CCT2, RPS2, MT-ND4, RPL8, YBX1, DLST, TGFBR2, TPT1, OSBPL8, CLCN3, IRF2, UBALD2, IQGAP1, SNX9, NCOA4, RSL1D1, SERPINB2, TXNRD1, SMAD3, SFT2D2, BMS1, ACTG1,
NASP, EIF1AX, NCOA3, RPS6, TLE3, DHX9, CNOT7, SERPINB9, KHDRBS1, RBM3, SAFB, GALNT2, CIRBP, NFE2L2, NOLC1, ARID5B, PKM, EEF2, INSIG1, ARF1, RPS2P5, PHB2, PRDM2, PPP1CB, MRFAP1,
CLEC2D, MSL2, TGFB1, LUC7L2, EEF1D, SF3B2, MAPK1IP1L, MT-CYB, RAP1B, SLC7A1, APLP2, CEBPG, ARRDC2, JUND, ECE1, CYBA, PPP1R15A, HMGN1, YWHAB, MAPK1, ATP1B3, PCBP2, RPL4, TTC3, MAPRE1,
RPL26, KLF13, RAB21, ALDOA, TM9SF3, CEMIP2, EIF3B, FOSL2, H3-3B, IRF4, LSP1, ATM, CCDC47, CREM, HSPH1, TMED5, XYLT1, HNRNPC, SLC38A1, ACADM, PIM3

Down-regulated or lower (491):
AC113404, ACP1, AD000091, ADAM28, AFF1, AHNAK, AIDA, ANKHD1-EIF4EBP3, ANKRD44, ANP32B, ANP32E, APOBEC3C, APOL3, ARHGAP24, ARHGAP30, ARHGDIB, ARID4B, ARL17A, ARL6IP5, ARMC1, ARPC4, ASXL2, ATF7IP, ATP5F1E, ATP5ME,
ATP5MF, ATP5MG, ATP5MJ, ATP5MK, ATP6V0A1, ATP6V0D1, ATP6V0E1, BACC1, BAP1, BAZ2A, BFAR, BIRC3, BLOC1S1, BLOC1S2, BLOC1S5-TXNDC5, BRK1, BTLA, C12orf57, C6orf62, CAPZA1, CBX3, CBX5, CCDC50, CCR6, CCT7,
CD180, CD200, CD40, CD53, CD72, CD74, CD79A, CD79B, CDC42, CDC42SE1, CDC42SE2, CDV3, CH507-9B2, CHD2, CHD3, CHD4, CHMP4A, CLIC1, CMSS1, CNIH1, CNOT1, CNOT6L, CNOT9, COBLL1, COL19A1,
COMMD6, COX4I1, COX6A1P2, COX7A2, COX7B, COX7C, COXFA4, CPNE5, CTD-2370N5, CYB561A3, CYB5B, CYBB, CYSTM1, DDX17, DDX18, DENND11, DYNC1LI2, DYRK2, EEF1A1, EEF1B2, EIF2S2, EIF3H, EIF4B, EIF4EP2, EIF5A,
ELOB, EMP3, ENSA, ERH, ETS1, ETV3, EVI2B, FAM3C2P, FAM53B, FBL, FCF1, FCMR, FCRL3, FER, FGF23, FKBP1A, FMC1-LUC7L2, FMNL3, FOXN3, GBP2, GBP4, GEMIN6, GET3, GLIPR1, GNB4,
GPSM3, GRAP, GSTO1, HELZ, HIVEP2, HLA-DQB1, HNRNPA3, HSPE1, HUWE1, HYCC2, IFNGR1, IGHV4-34, IGKC, IGKV1-12, IGKV1-16, IGKV1-39, IGKV1-5, IGKV1-8, IGKV1-9, IGKV1D-33, IGKV1D-8, IGKV2D-28, IGKV3-11, IGKV3-15, IGKV3-20,
IGKV3D-11, IGKV4-1, IGLC2, IGLC3, IGLL5, IGLV1-40, IGLV1-44, IGLV1-47, IGLV1-51, IGLV2-11, IGLV2-14, IGLV2-23, IGLV3-1, IGLV3-19, IGLV3-21, IGLV3-25, IKZF1, IL2RG, ILF2, INPP5D, INPP5F, INSR, IRAG2, IRF8, ISCU,
ITSN2, JCHAIN, JSRP1, KAT6B, KDM3B, KLHL6, KMT2D, LAMTOR5, LAPTM4A, LAT2, LBH, LCMT2, LIMK1, LMBRD1, LNPEP, LRRC75A, LSM5, LY75-CD302, MAGOH, MARF1, MAT2B, MAX, MAZ, MDC1, MDFIC,
MEF2C, METTL8, MGAT5, MICOS10, MMP7, MRPL51, MRPS18C, MS4A1, MT-CO2, MT-CO3, MT-ND1, MT-ND3, MTCO1P12, MTND1P23, MTND2P28, MTPN, MTRNR2L12, MTRNR2L4, MTRNR2L6, MTRNR2L8, MYL6, NAPSB, NBPF10, NBPF14, NCKAP1L,
NCOR1, NDUFA13, NDUFA6, NDUFB2, NDUFS5, NDUFV2, NFYA, NIPBL, NISCH, NONO, NOP10, NPIPB5, NUP88, OAZ1, OCIAD2, OST4, PARK7, PAX5, PBXIP1, PDCD4, PDE7A, PELP1, PET100, PFDN5, PGK1,
PIK3AP1, PIM2, PITPNB, PKIG, PLEK, PLEKHA2, PMF1, PNP, POC1B-GALNT4, POU2AF1, POU2F2, PPIA, PPIG, PPP1R18, PRELID3B, PRKD3, PRPF38B, PRR13, PRR14L, PSD4, PSMB7, PSMB9, PSMC2, PSMC3, PSMD4,
PTAR1, PTMA, PTPN7, PTPRC, RAB11FIP2, RAB29, RAB43, RAB4B-EGLN2, RACK1, RAP1A, RASGEF1B, RASSF2, RASSF3, RB1CC1, RBX1, RCC2, RFX5, RGPD5, RIPOR1, RIPOR2, RNASEK, RNF103-CHMP3, RNF181, RNF41, RP11-1035H13,
RP11-140L24, RP11-231C14, RP11-577H5, RP11-641D5, RP11-745O10, RP3-461F17, RPA3, RPF2, RPL10, RPL10A, RPL12, RPL13A, RPL14, RPL15, RPL17, RPL18, RPL18A, RPL21, RPL23, RPL23A, RPL24, RPL27, RPL28, RPL29, RPL30,
RPL31, RPL32, RPL34, RPL35, RPL35A, RPL36, RPL36A, RPL36AL, RPL37, RPL37A, RPL38, RPL39, RPL41, RPL41P2, RPL7, RPL9, RPL9P8, RPLP0, RPS10, RPS12, RPS13, RPS14, RPS16, RPS17, RPS18,
RPS19, RPS20, RPS21, RPS23, RPS25, RPS26, RPS27, RPS28, RPS29, RPS3, RPS5, RPS6KA1, RPS7, RPS8, RPS9, RPSA, RSL24D1, S1PR1, SAP18, SAP30BP, SBF1, SEC22B, SEC61B, SELL, SERF2,
SET, SETD5, SF3B1, SF3B5, SGK1, SHISA5, SIDT1, SINHCAF, SLC12A6, SLC39A1, SLC50A1, SMG1, SMG1P3, SMIM14, SMIM30, SMN1, SNAP23, SNRPB, SNRPB2, SNRPD2, SNRPE, SNRPF, SNRPG, SNU13, SNX12,
SNX2, SP100, SPECC1L-ADORA2A, SPIB, SPOP, SRCAP, SREK1, SRSF3, SS18L2, SSBP1, SSH2, STAG2, STK17B, STX5, SUMO1, SVIP, SWAP70, SYNE1, SYS1, TAP2, TBL1XR1, TENT5C, TFAM, TGIF1, TIFA,
TIMM10, TLE5, TLK1, TLR10, TMA7, TMBIM1, TMEM126A, TMEM154, TMEM69, TMSB10, TMSB4X, TNFRSF13C, TNPO2, TNRC6A, TNRC6B, TOMM5, TOMM6, TOR3A, TOX4, TP53INP1, TRANK1, TRAPPC10, TRIM26, TRIM38, TSC22D2,
TSLIG3A, U2AF1, UBA52, UBAP1, UBB, UBE2B, UBE2G1, UBE2N, UBE2V1, UBL5, UBR4, UBR5, UCP2, UFC1, UGGT1, UPF2, UQCR10, UQCRH, URM1, USP24, USP34, UTRN, UXT, VAMP8, VPS13D,
WDFY1, WDFY4, WDR83OS, WIPF1, YWHAE, YY1AP1, ZC3H11A, ZCCHC7, ZFAND6, ZMAT2, ZNF271P, ZNF33A, ZNF740, ZNG1A, ZNG1E, ZNHIT6
